Organism: Homo sapiens
Source: Harmonizome dataset Carcinogenome Chemical Perturbation Carcinogenicity Signatures
Set type: small molecule perturbation
Association: gene-small molecule perturbation associations by differential expression of gene following small molecule perturbation
Measurement: gene expression by L1000 assay

Increased expression (27):
AGR2 TRIB3 KCTD5 SLC2A6 INSIG1 HERPUD1 CXCL2 MTHFD2 SQSTM1 NFIL3 SH3D19 ASNS LOC128125814 PHGDH TXNL4B GLRX HMOX1 TNIP1 DDIT4 NUCB2 FOXO4 ADGRE5 ACAA1 AARS1 ARID5B
ACLY PSAT1

Decreased expression (13):
PMM2, POLR2I, CCNB2, S100A8, CHIC2, MCM3, RALGDS, MAPKAPK3, BASP1, SPEF1, TLCD3A, CRB1, EPB41L4A

Set: CRCGN016_MCF10A.WT.HP_24H:H04
p-nitroaniline 100.46 um perturbation at 24 h in MCF10A.WT.HP (Carcinogenome)
